Set: CRCGN014_HEPG2_3H:E13
Species: Homo sapiens
Database: Harmonizome dataset Carcinogenome Chemical Perturbation Carcinogenicity Signatures
Description: diethylstilbestrol 39.8 um perturbation at 3 h in HEPG2 (Carcinogenome)
Set type: small molecule perturbation
Association: gene-small molecule perturbation associations by differential expression of gene following small molecule perturbation
Measurement: gene expression by L1000 assay

Increased expression (96):
- BAG3 (BAG cochaperone 3)
- HSPA1A (heat shock protein family A (Hsp70) member 1A)
- DDIT4 (DNA damage inducible transcript 4)
- EGR1 (early growth response 1)
- H2BC12 (H2B clustered histone 12)
- HSPB1 (heat shock protein family B (small) member 1)
- FOS (Fos proto-oncogene, AP-1 transcription factor subunit)
- JUN (Jun proto-oncogene, AP-1 transcription factor subunit)
- NFKBIA (NFKB inhibitor alpha)
- DNAJB1 (DnaJ heat shock protein family (Hsp40) member B1)
- PNKP (polynucleotide kinase 3'-phosphatase)
- HSPA1B (heat shock protein family A (Hsp70) member 1B)
- KIFBP (kinesin family binding protein)
- RRAGA (Ras related GTP binding A)
- RPL39L (ribosomal protein L39 like)
- RFC2 (replication factor C subunit 2)
- DNAJB2 (DnaJ heat shock protein family (Hsp40) member B2)
- ZFP36 (ZFP36 zinc finger CCCH-type)
- PPARG (peroxisome proliferator activated receptor gamma)
- FOSL1 (FOS like 1, AP-1 transcription factor subunit)
- DCUN1D4 (defective in cullin neddylation 1 domain containing 4)
- IER2 (immediate early response 2)
- RELB (RELB proto-oncogene, NF-kB subunit)
- TRIB1 (tribbles pseudokinase 1)
- GADD45B (growth arrest and DNA damage inducible beta)
- PLCB3 (phospholipase C beta 3)
- MYC (MYC proto-oncogene, bHLH transcription factor)
- TIMM22 (translocase of inner mitochondrial membrane 22)
- PLS1 (plastin 1)
- E2F2 (E2F transcription factor 2)
- HSPA6 (heat shock protein family A (Hsp70) member 6)
- H2BC4 (H2B clustered histone 4)
- MINDY1 (MINDY lysine 48 deubiquitinase 1)
- CYCS (cytochrome c, somatic)
- FOSB (FosB proto-oncogene, AP-1 transcription factor subunit)
- H2BC9 (H2B clustered histone 9)
- CGRRF1 (cell growth regulator with ring finger domain 1)
- INPP1 (inositol polyphosphate-1-phosphatase)
- KDM5A (lysine demethylase 5A)
- ARID4B (AT-rich interaction domain 4B)
- GSTZ1 (glutathione S-transferase zeta 1)
- NFKBIE (NFKB inhibitor epsilon)
- AMDHD2 (amidohydrolase domain containing 2)
- INTS3 (integrator complex subunit 3)
- ICAM1 (intercellular adhesion molecule 1)
- ATF3 (activating transcription factor 3)
- STX1A (syntaxin 1A)
- LOC128125814 (uncharacterized LOC128125814)
- ID2 (inhibitor of DNA binding 2)
- NUDT9 (nudix hydrolase 9)
- ZNF331 (zinc finger protein 331)
- CASC3 (CASC3 exon junction complex subunit)
- STXBP2 (syntaxin binding protein 2)
- ALAS1 (5'-aminolevulinate synthase 1)
- H2BC3 (H2B clustered histone 3)
- CDKN2AIP (CDKN2A interacting protein)
- IL1A (interleukin 1 alpha)
- H1-2 (H1.2 linker histone, cluster member)
- HERPUD1 (homocysteine inducible ER protein with ubiquitin like domain 1)
- TUFT1 (tuftelin 1)
- FRS2 (fibroblast growth factor receptor substrate 2)
- ALDH7A1 (aldehyde dehydrogenase 7 family member A1)
- PRAF2 (PRA1 domain family member 2)
- RPS6KA1 (ribosomal protein S6 kinase A1)
- ABHD4 (abhydrolase domain containing 4, N-acyl phospholipase B)
- ZMYM2 (zinc finger MYM-type containing 2)
- MICALL1 (MICAL like 1)
- RRS1 (regulator of ribosome synthesis 1)
- SYNE2 (spectrin repeat containing nuclear envelope protein 2)
- BNIP3L (BCL2 interacting protein 3 like)
- IKZF1 (IKAROS family zinc finger 1)
- KMT5B (lysine methyltransferase 5B)
- TIPARP (TCDD inducible poly(ADP-ribose) polymerase)
- H2AC19 (H2A clustered histone 19)
- CDPF1 (cysteine rich DPF motif domain containing 1)
- H2BC5 (H2B clustered histone 5)
- CHN1 (chimerin 1)
- FIP1L1 (factor interacting with PAPOLA and CPSF1)
- BHLHE40 (basic helix-loop-helix family member e40)
- ZCCHC10 (zinc finger CCHC-type containing 10)
- CCDC85B (coiled-coil domain containing 85B)
- SLFN12 (schlafen family member 12)
- H2AC6 (H2A clustered histone 6)
- KLHL9 (kelch like family member 9)
- ZNF227 (zinc finger protein 227)
- HIVEP1 (HIVEP zinc finger 1)
- PAX9 (paired box 9)
- RSF1 (remodeling and spacing factor 1)
- CREB1 (cAMP responsive element binding protein 1)
- RHOB (ras homolog family member B)
- IER5 (immediate early response 5)
- H2AC7 (H2A clustered histone 7)
- HCFC2 (host cell factor C2)
- ZBTB38 (zinc finger and BTB domain containing 38)
- BTG2 (BTG anti-proliferation factor 2)
- FNDC3B (fibronectin type III domain containing 3B)

Decreased expression (74):
IARS2 ST6GALNAC2 GET1 ABCB6 NT5DC2 THAP11 ETFB RPN1 LAP3 RUVBL1 BLCAP CRYZ SLC35F2 PCNA UBE3C LDHD DSG2 B4GAT1 EIF5 MRPS2 GNAS PLOD3 MAP4K4 TXLNA APEH
TFDP1 PLCXD1 USP22 ELAC2 ADI1 LRPAP1 PARP1 IDH1 TCTN1 MYBL2 PRCP NAGPA AKAP8 SKIC2 SUPV3L1 ASPSCR1 CNDP2 MAT2A SCAND1 NGRN POLK MARCKSL1 CDC20 NRIP1 SLC5A6
RBBP4 NUP85 UGDH BRCA1 ANXA7 SNX11 MRPL3 LOC124907782 RPIA TM9SF2 SLIRP PIP4K2B HACD3 PSMD2 C2CD5 LSM6 ACAA1 PDF AGL CASP7 GYG2 IFRD2 MOK ASAH1
